Ivabradine (hydrochloride)_C32
Homo sapiens, Harmonizome dataset Tahoe Therapeutics Tahoe 100M Perturbation Atlas

Ivabradine (hydrochloride) perturbation in C32 cell line (Tahoe Therapeutics)

Set type: drug perturbation
Association: gene-drug perturbation associations by differential expression of gene following drug perturbation
Measurement: gene expression by RNA-seq

Increased expression (100):
- NAMPT (nicotinamide phosphoribosyltransferase)
- ENO1 (enolase 1)
- HIVEP3 (HIVEP zinc finger 3)
- HSP90AB1 (heat shock protein 90 alpha family class B member 1)
- UBR5 (ubiquitin protein ligase E3 component n-recognin 5)
- EGLN1 (egl-9 family hypoxia inducible factor 1)
- SERPINE2 (serpin family E member 2)
- CDC73 (cell division cycle 73)
- VGF (VGF nerve growth factor inducible)
- FMNL2 (formin like 2)
- PRELID2 (PRELI domain containing 2)
- HIF1A (hypoxia inducible factor 1 subunit alpha)
- PDIA4 (protein disulfide isomerase family A member 4)
- AKAP12 (A-kinase anchoring protein 12)
- AHNAK (AHNAK nucleoprotein)
- KMT2C (lysine methyltransferase 2C)
- ASPH (aspartate beta-hydroxylase)
- ACSL3 (acyl-CoA synthetase long chain family member 3)
- P4HA1 (prolyl 4-hydroxylase subunit alpha 1)
- TMEM178B (transmembrane protein 178B)
- PTMA (prothymosin alpha)
- FBXO7 (F-box protein 7)
- NPM1 (nucleophosmin 1)
- LEF1 (lymphoid enhancer binding factor 1)
- CHSY1 (chondroitin sulfate synthase 1)
- APP (amyloid beta precursor protein)
- ZNF292 (zinc finger protein 292)
- TPR (translocated promoter region, nuclear basket protein)
- DDIT4 (DNA damage inducible transcript 4)
- PLOD2 (procollagen-lysine,2-oxoglutarate 5-dioxygenase 2)
- BNIP3 (BCL2 interacting protein 3)
- SPRED1 (sprouty related EVH1 domain containing 1)
- TAC4 (tachykinin precursor 4)
- CENPF (centromere protein F)
- PPFIBP1 (PPFIB scaffold protein 1)
- TANC2 (tetratricopeptide repeat, ankyrin repeat and coiled-coil containing 2)
- OGA (O-GlcNAcase)
- KMT2E (lysine methyltransferase 2E (inactive))
- PDK3 (pyruvate dehydrogenase kinase 3)
- VIM (vimentin)
- EIF4H (eukaryotic translation initiation factor 4H)
- HSP90B1 (heat shock protein 90 beta family member 1)
- BHLHE40 (basic helix-loop-helix family member e40)
- ZMYND8 (zinc finger MYND-type containing 8)
- PJA2 (praja ring finger ubiquitin ligase 2)
- DSCAM (DS cell adhesion molecule)
- HNRNPU (heterogeneous nuclear ribonucleoprotein U)
- INPP4B (inositol polyphosphate-4-phosphatase type II B)
- ESYT2 (extended synaptotagmin 2)
- RNF145 (ring finger protein 145)
- IGF1R (insulin like growth factor 1 receptor)
- DST (dystonin)
- CTNNA1 (catenin alpha 1)
- RPL3 (ribosomal protein L3)
- PARVB (parvin beta)
- INSIG2 (insulin induced gene 2)
- SMAD3 (SMAD family member 3)
- PPME1 (protein phosphatase methylesterase 1)
- FRMD6 (FERM domain containing 6)
- NDRG1 (N-myc downstream regulated 1)
- KDM3A (lysine demethylase 3A)
- NEDD4L (NEDD4 like E3 ubiquitin protein ligase)
- MRTFA (myocardin related transcription factor A)
- ANXA5 (annexin A5)
- NEK7 (NIMA related kinase 7)
- SSBP3 (single stranded DNA binding protein 3)
- VGLL4 (vestigial like family member 4)
- RBFOX2 (RNA binding fox-1 homolog 2)
- SSH1 (slingshot protein phosphatase 1)
- PLA2G4A (phospholipase A2 group IVA)
- CD109 (CD109 molecule)
- WDR45B (WD repeat domain 45B)
- UACA (uveal autoantigen with coiled-coil domains and ankyrin repeats)
- AFDN (afadin, adherens junction formation factor)
- NIBAN2 (niban apoptosis regulator 2)
- LNPK (lunapark, ER junction formation factor)
- PYGB (glycogen phosphorylase B)
- DYNC1H1 (dynein cytoplasmic 1 heavy chain 1)
- MACF1 (microtubule actin crosslinking factor 1)
- HELZ (helicase with zinc finger)
- CPEB2 (cytoplasmic polyadenylation element binding protein 2)
- YBX1 (Y-box binding protein 1)
- SPTBN1 (spectrin beta, non-erythrocytic 1)
- FLNB (filamin B)
- ST3GAL6 (ST3 beta-galactoside alpha-2,3-sialyltransferase 6)
- SLC2A3 (solute carrier family 2 member 3)
- B4GALT5 (beta-1,4-galactosyltransferase 5)
- MCL1 (MCL1 apoptosis regulator, BCL2 family member)
- ZYX (zyxin)
- BIRC2 (baculoviral IAP repeat containing 2)
- ZC3H11A (zinc finger CCCH-type containing 11A)
- CCDC47 (coiled-coil domain containing 47)
- CALR (calreticulin)
- PTPRJ (protein tyrosine phosphatase receptor type J)
- FIP1L1 (factor interacting with PAPOLA and CPSF1)
- CNOT8 (CCR4-NOT transcription complex subunit 8)
- TAF15 (TATA-box binding protein associated factor 15)
- ARL6IP1 (ARL6 interacting reticulophagy regulator 1)
- BTAF1 (B-TFIID TATA-box binding protein associated factor 1)
- NUP58 (nucleoporin 58)

Decreased expression (100):
- GAPDH (glyceraldehyde-3-phosphate dehydrogenase)
- FN1 (fibronectin 1)
- EGR1 (early growth response 1)
- FMN1 (formin 1)
- MAGI2 (membrane associated guanylate kinase, WW and PDZ domain containing 2)
- DCBLD2 (discoidin, CUB and LCCL domain containing 2)
- VCL (vinculin)
- TNNC1 (troponin C1, slow skeletal and cardiac type)
- IGFBP3 (insulin like growth factor binding protein 3)
- COL19A1 (collagen type XIX alpha 1 chain)
- IMMP2L (inner mitochondrial membrane peptidase subunit 2)
- POLR2A (RNA polymerase II subunit A)
- PDIA3 (protein disulfide isomerase family A member 3)
- PHLDA1 (pleckstrin homology like domain family A member 1)
- P4HB (prolyl 4-hydroxylase subunit beta)
- PRKRIP1 (PRKR interacting protein 1)
- ATF6 (activating transcription factor 6)
- CPED1 (cadherin like and PC-esterase domain containing 1)
- PTCHD4 (patched domain containing 4)
- ARPC2 (actin related protein 2/3 complex subunit 2)
- RTN4 (reticulon 4)
- ADNP (activity dependent neuroprotector homeobox)
- MRPS6 (mitochondrial ribosomal protein S6)
- ERO1A (endoplasmic reticulum oxidoreductase 1 alpha)
- CALU (calumenin)
- SEMA3A (semaphorin 3A)
- ABL2 (ABL proto-oncogene 2, non-receptor tyrosine kinase)
- MYO1E (myosin IE)
- IGF2 (insulin like growth factor 2)
- TMTC2 (transmembrane O-mannosyltransferase targeting cadherins 2)
- TRRAP (transformation/transcription domain associated protein)
- PAX3 (paired box 3)
- PABPC1 (poly(A) binding protein cytoplasmic 1)
- A2M (alpha-2-macroglobulin)
- PDLIM5 (PDZ and LIM domain 5)
- CTSD (cathepsin D)
- NCOA7 (nuclear receptor coactivator 7)
- FUS (FUS DNA/RNA binding protein)
- CUX1 (cut like homeobox 1)
- MMP16 (matrix metallopeptidase 16)
- HLA-B (major histocompatibility complex, class I, B)
- CD74 (CD74 molecule)
- HMGA1 (high mobility group AT-hook 1)
- RAB7A (RAB7A, member RAS oncogene family)
- FRMD4A (FERM domain containing 4A)
- TLE4 (TLE family member 4, transcriptional corepressor)
- BRAF (B-Raf proto-oncogene, serine/threonine kinase)
- PLOD1 (procollagen-lysine,2-oxoglutarate 5-dioxygenase 1)
- RNF19A (ring finger protein 19A, RBR E3 ubiquitin protein ligase)
- TAGLN2 (transgelin 2)
- REV3L (REV3 like, DNA directed polymerase zeta catalytic subunit)
- DCT (dopachrome tautomerase)
- NUFIP2 (nuclear FMR1 interacting protein 2)
- EEF1G (eukaryotic translation elongation factor 1 gamma)
- WWTR1 (WW domain containing transcription regulator 1)
- BPTF (bromodomain PHD finger transcription factor)
- NPC1 (NPC intracellular cholesterol transporter 1)
- SLC38A2 (solute carrier family 38 member 2)
- MAP1LC3B (microtubule associated protein 1 light chain 3 beta)
- OSMR (oncostatin M receptor)
- VDAC1 (voltage dependent anion channel 1)
- RABGEF1 (RAB guanine nucleotide exchange factor 1)
- MCTP1 (multiple C2 and transmembrane domain containing 1)
- GRIK5 (glutamate ionotropic receptor kainate type subunit 5)
- NPAS2 (neuronal PAS domain protein 2)
- SDCBP (syndecan binding protein)
- ERBIN (erbb2 interacting protein)
- LIMA1 (LIM domain and actin binding 1)
- EGLN3 (egl-9 family hypoxia inducible factor 3)
- MTHFD1L (methylenetetrahydrofolate dehydrogenase (NADP+ dependent) 1 like)
- NLGN1 (neuroligin 1)
- CLIC4 (CLIC family member 4)
- NFKBIZ (NFKB inhibitor zeta)
- CEMIP2 (cell migration inducing hyaluronidase 2)
- RHOJ (ras homolog family member J)
- ACTG1 (actin gamma 1)
- YTHDF3 (YTH N6-methyladenosine RNA binding protein F3)
- POTEF (POTE ankyrin domain family member F)
- WNK1 (WNK lysine deficient protein kinase 1)
- ZBTB20 (zinc finger and BTB domain containing 20)
- CD44 (CD44 molecule (IN blood group))
- RHOBTB3 (Rho related BTB domain containing 3)
- FHL2 (four and a half LIM domains 2)
- CYTH3 (cytohesin 3)
- GNB1 (G protein subunit beta 1)
- HDAC9 (histone deacetylase 9)
- CPEB4 (cytoplasmic polyadenylation element binding protein 4)
- PHC2 (polyhomeotic homolog 2)
- PNLIPRP3 (pancreatic lipase related protein 3)
- SFTPA2 (surfactant protein A2)
- MTPN (myotrophin)
- PPP2R3A (protein phosphatase 2 regulatory subunit B''alpha)
- CPQ (carboxypeptidase Q)
- RANBP17 (RAN binding protein 17)
- ACTR3 (actin related protein 3)
- GANAB (glucosidase II alpha subunit)
- POU2F1 (POU class 2 homeobox 1)
- RPL35A (ribosomal protein L35a)
- TRIM24 (tripartite motif containing 24)
- EHBP1 (EH domain binding protein 1)
